Organism: Homo sapiens
Source: Enrichr library Sciplex Drug Perturbation Signatures 2025
Set type: genes differentially expressed after treatment with a drug or compound
Resource: https://jaspar.elixir.no/

Up-regulated or higher (499):
ABCC1, ABHD2, ABTB2, ABTB3, ACLY, ACSL3, ACTN4, ACTR2, ADAM9, ADAR, ADGRG6, AFG2A, AGR2, AHCYL1, AHNAK2, AKR1B1, AKR1B10, AKR1C1, AKR1C2, AKR1C3, ALDH1A1, ALDH3A1, ALG8, ANKIB1, ANKRD11,
ANKRD28, ANLN, ANP32B, ANXA2, AP1S3, APRT, AQR, ARHGAP11B, ARHGAP18, ARHGAP21, ARHGAP24, ARHGAP35, ARHGEF12, ARL3, ARL6IP1, ARMC1, ASH1L, ASPM, ASTN2, ASXL2, ATL2, ATP1B3, ATP2B1, ATP2B4, ATP5F1B,
ATP5PB, ATRN, ATRX, ATXN2, AVEN, B4GALT5, BASP1, BCLAF1, BLTP2, BRCA1, BRCA2, BRD4, BRIP1, BRMS1L, BSG, CADM2, CALU, CAMK1D, CAPN2, CAVIN1, CCDC14, CCDC150, CCDC57, CCDC88A, CCNI,
CCT6A, CCT7, CD81, CD99L2, CDC42EP4, CDKAL1, CEACAM6, CENPE, CENPF, CENPP, CEP350, CGGBP1, CHD9, CIZ1, CLASP2, CLINT1, CLN6, CMSS1, CNOT1, COA1, COL18A1, COL5A2, COX8A, CPNE8, CST3,
CTDSPL2, CTSD, CUEDC1, CYB5B, DCBLD2, DEK, DENND4C, DFFA, DHCR7, DHRS7, DHTKD1, DHX29, DHX57, DIAPH1, DNAJC5, DNM1, DNMT1, DPH6, DSPP, DTL, DYNC1H1, DYNC1LI1, ECPAS, EHMT1, EIF4G1,
EIF4G3, EIF5B, ELMO1, ELOF1, EMC3, EMSY, ENO1, EPB41L1, EPB41L4A, EPRS1, ERC2, ERLIN1, ESF1, EXOC6B, EXTL2, FADS2, FAF1, FAM120A, FAM13B, FANCA, FANCI, FASN, FAT1, FBXO11, FBXO17,
FCHO2, FCHSD2, FGFR1, FILIP1, FKBP1A, FLAD1, FLII, FMR1, FOXJ3, FOXRED2, FRAS1, FTL, GAB2, GAPDH, GART, GPAA1, GPATCH2, GPHN, GPRIN3, GPX2, GRTP1, GSK3A, GSK3B, GSTCD, GSTP1,
GTF3C4, H3-3B, HACD2, HACD3, HDAC7, HEATR3, HECTD1, HECW1, HELLS, HERC4, HNRNPU, HSF1, HSP90AA1, HSP90AB1, HSP90B1, HSPA4, HSPB1, HSPH1, IGF2BP3, ILF2, INTS1, IQGAP1, IRF2BP2, ITSN1, JAK1,
JARID2, KAT6A, KAT6B, KIAA1958, KIF14, KIF21A, KNOP1, KPNA1, KPNA2, KRI1, KRT18, KRT7, KRT8, KRT81, KTN1, LAMA5, LAPTM4A, LARP1, LARP4B, LATS1, LDHA, LMNA, LRP10, LRP6, LRRK1,
LSM14A, MAGT1, MAP3K13, MAP4, MAP7D1, MARCKS, MAST4, MCM6, MDC1, MDH2, METTL21A, MIA3, MIS18BP1, MLLT10, MNT, MORC4, MPG, MRPL19, MRPL24, MRPS11, MSH2, MTHFD1, MVP, MYADM, MYL6,
MYOF, MZT2B, NAA15, NCAPD2, NCOR1, NDUFS8, NEDD4, NEDD8, NEDD9, NF1, NFATC3, NFIB, NKTR, NLN, NME1, NME4, NOP56, NPTN, NQO1, NRCAM, NRG4, NRP1, NSUN2, NT5C2, NUP205,
NUP58, NUP62, NVL, OLA1, OPN3, OSBPL10, P4HA1, P4HB, PACSIN2, PAIP2, PARP4, PBX1, PCDH9, PCYOX1, PDE7B, PDHA1, PDLIM5, PDS5A, PFN1, PGRMC1, PHB2, PHF14, PHF20, PHGDH, PHIP,
PIBF1, PIGN, PIK3C2A, PKM, PLSCR1, PLXNA2, POFUT1, POLA1, POLA2, POLE, POLK, POTEF, PPA1, PPIB, PPP1R12B, PPP2R5E, PRIM2, PRKCA, PRKD1, PROCR, PRPF40A, PRRC2C, PRXL2C, PSMD11, PSMD14,
PSMD2, PSMD3, PSPC1, PTK2, PTMA, PTP4A1, PUS7, QSER1, RAB10, RABEP2, RAD18, RAPH1, RARB, RBFOX2, RBL1, RBMS1, RBPJ, RCL1, RDH11, RECQL, REEP3, RERE, RFC3, RNASEH1, RNASEK,
RNF130, RNF149, RNF216, ROBO1, RPL15, RPL31, RPL35, RPL36A, RPL37, RPL7A, RPL8, RPLP1, RPS13, RPS19, RPS25, RRBP1, RSBN1L, RSF1, RUNX1, RXYLT1, S100A10, S100A6, SAMD1, SAMD4B, SANBR,
SCAF11, SCD, SCFD2, SEC61A1, SEC62, SELENOI, SENP6, SERINC1, SET, SETD2, SF3A3, SF3B1, SFPQ, SGCE, SH3GLB1, SH3RF1, SHISA5, SIK2, SIPA1L1, SKAP2, SKIC3, SLC12A2, SLC1A5, SLC38A10, SLC38A9,
SLC3A2, SLC7A5, SMARCA5, SMG9, SMURF1, SMYD3, SND1, SNRPD3, SNTB2, SOAT1, SPATS2, SPATS2L, SPTAN1, SRBD1, SREBF1, SREK1, SRFBP1, SRRM1, SRSF11, SSH2, SSR2, STAT1, STIM1, STK32B, STRN,
STX1A, SUPT16H, SUZ12, SYAP1, SYT1, TAC4, TANGO6, TANK, TBC1D16, TBC1D22A, TBC1D4, TBC1D5, TCF3, TCF7L2, TEAD1, TEAD4, TFAP2C, TFCP2, TFPI2, TKT, TNFAIP8, TNPO1, TPI1, TPM3, TPX2,
TRAK1, TRAPPC9, TRERF1, TRIP12, TTC7A, TTLL10, TUBA1B, TUBB, TUFM, TXN2, UBA2, UBAC2, UBB, UBC, UBE2H, UBL4A, UBR5, UBTF, UBXN6, UGDH, UGGT1, UIMC1, ULK4, UNC13B, USP5,
USP9X, VPS37B, VPS72, WDHD1, WDPCP, XPC, XPO5, XRCC1, XRCC2, XRCC6, YBX1, YWHAB, YWHAE, ZC3H13, ZEB1, ZFHX3, ZNF148, ZNF251, ZNF281, ZNF566, ZNF609, ZNF654, ZSWIM6, ZWILCH

Down-regulated or lower (500):
AATF, ABCC3, ABHD12, ACAP2, ACBD3, ACTG1, ACTR3, ACYP2, AFF1, AGAP1, AGFG1, AHI1, AK1, AKAP13, ALS2, ANAPC5, ANAPC7, ANKRD18A, ANKRD30A, ANKRD44, ANKRD52, ANXA4, AOPEP, AP1G1, APP,
AREG, ARF4, ARFGEF1, ARHGAP17, ARHGAP26, ARHGAP44, ARHGAP5, ARHGEF28, ARHGEF3, ARID1B, ARID2, ARID4B, ARL15, ASCC2, ATE1, ATG5, ATOSA, ATP2A2, ATP6V0A1, ATP9A, AUH, AUTS2, AVL9, AVPI1, AXL,
BABAM2, BCAS3, BCL2L1, BICC1, BIRC6, BLVRB, BNIP2, BRWD3, C1RL, C5, CA12, CABLES1, CACNA1D, CAMK2D, CAMKK1, CAPZB, CBFA2T2, CCDC91, CD44, CD46, CDC42BPA, CEMIP2, CERS6, CHPT1, CKAP4,
CMTM4, CNKSR3, CNNM2, CNTNAP3B, COL4A5, COP1, CP, CRYBG3, CSGALNACT1, CSNK1A1, CSNK1G3, CSTPP1, CTNND1, CUX1, CYCS, DAPK1, DARS2, DCAF6, DCAF7, DCTN1, DENND1A, DENND1B, DENND4A, DGKD, DHDDS,
DHX15, DIAPH2, DICER1, DLGAP3, DMXL2, DNAAF9, DNAJA3, DNAJC16, DNAJC2, DNAJC7, DNM2, DPY19L1, DTNBP1, EBPL, EGLN1, EGR1, EHBP1, EIF3A, ELF3, ELL2, EML4, ENAH, EPC2, EPS8, ERC1,
ERI3, ERRFI1, EXOC4, EXOC6, FA2H, FAF2, FAM177A1, FAM222B, FBXL17, FBXL2, FBXL20, FCGBP, FDPS, FGG, FHIT, FKBP15, FKBP3, FMNL2, FN1, FNDC3A, FNDC3B, FOSL1, FOXP1, FRMD3, FUT8,
GATAD2A, GCLM, GEN1, GFPT1, GLIS3, GMDS, GOLGA4, GOLM1, GOLM2, GPAT3, GPC6, GPCPD1, GPRC5A, GSPT1, GSR, HACD1, HEATR5A, HEATR5B, HERC1, HERC2, HGSNAT, HIPK2, HMGCS1, HNRNPA3, HNRNPL,
HNRNPR, HS2ST1, IBTK, IFT74, IGF1R, INO80, IPO9, IQCK, IREB2, IRS2, ITCH, ITGA3, ITGAV, ITGB5, ITSN2, JMJD1C, KATNBL1, KCNT2, KDM3B, KDM4C, KEAP1, KIAA1549, KIF13A, KIF3A, KMT2E,
KPNA4, KRT19, KYNU, LAMA4, LARGE1, LARP1B, LCOR, LDLRAD3, LEO1, LGALS12, LGR4, LIMCH1, LITAF, LLGL2, LONP2, LPGAT1, LPIN2, LPP, LRMDA, LRRC28, LRRFIP2, LTBP1, LUC7L3, MACF1, MAGED1,
MAGI2, MAML3, MAP2K5, MAP3K14, MAPK8, MARCHF7, MARK3, MAVS, MBD4, MDM2, MECP2, MED27, MEGF9, METTL16, MIER1, MKLN1, MLLT3, MORF4L2, MRTFB, MTCL1, MTUS1, MUC5AC, MUC5B, MYCBP2, MYH10,
MYO10, MYO15B, MYO1D, MYO1E, MYO5A, N4BP2L2, NBAS, NBEA, NCEH1, NCOA2, NCOA3, NCOA7, NCOR2, NECTIN2, NEO1, NFAT5, NFE2L2, NGLY1, NHSL1, NINL, NLK, NOSTRIN, NPAS2, NPC1, NR1D2,
NR2C1, NRDC, NRG1, NSD1, NSMCE2, NT5C3A, NT5DC1, NUDCD3, NUFIP2, NUMB, NUP98, OGFOD3, OPA3, OPHN1, ORC4, P3H2, PACS1, PAN3, PAPPA, PAQR5, PARD3B, PATJ, PCCA, PCDHB16, PCED1B,
PCLO, PCNX1, PCNX2, PDE10A, PDE3A, PDE4D, PDE8A, PDPR, PDSS2, PDXK, PER2, PHF21A, PHLPP1, PHLPP2, PHYKPL, PLA2G4A, PLAUR, PLCB1, PLD3, PLD5, PLEKHA5, PLEKHA7, PM20D1, PMEPA1, PPARG,
PPHLN1, PPP2R3C, PPP6R2, PRELID2, PRKACB, PSD3, PSEN1, PSMA5, PSMD8, PTAR1, PTGR1, PTPN12, PTPRA, PTPRJ, PWWP2A, QKI, QTMAN, RAB31, RAB6A, RAI14, RAP1B, RASAL2, RAVER2, RBFOX3, RBM14-RBM4,
RBM3, RBM39, RBPMS, REL, REV3L, RHEB, RHOF, RHOT1, RHPN2, RILPL1, RIOK3, RNF145, RNF19A, RPH3AL, RPL10A, RPL12, RPL14, RPL28, RPL37A, RPL4, RPRD2, RPS21, RPS24, RPS6KA3, RPS8,
SATB2, SBF2, SEC24A, SEMA3C, SEPTIN10, SERF2, SERINC5, SERPINA2, SESTD1, SETBP1, SF3B3, SFSWAP, SFXN5, SH3KBP1, SHANK2, SHLD1, SHTN1, SIN3A, SIPA1L3, SKIL, SLC12A6, SLC16A4, SLC20A1, SLC20A2, SLC22A3,
SLC25A2, SLC35B4, SLC35F3, SLC38A2, SLC39A11, SLC4A2, SMAD2, SMARCA1, SMC4, SMOC1, SMURF2, SNX14, SNX4, SP3, SPAG9, SPIDR, SPNS1, SPRED1, SPRED2, SQSTM1, SRPK2, ST3GAL1, STAT3, STAT5B, STAT6,
STAU2, STK24, STRN3, SYNJ2, TACC2, TANC2, TAOK3, TASOR, TAX1BP1, TBC1D8, TBCE, TBK1, TBL1XR1, TCF12, TCOF1, TDP2, TENT2, TFPI, THOC2, THRB, THSD7A, TMCC1, TMEM135, TMEM156, TMEM245,
TMOD3, TNFRSF10B, TNFRSF1A, TNRC6B, TPM1, TPM4, TPR, TPT1, TRA2A, TRPM7, TSC22D1, TSEN2, TTC21B, TTC6, TXNRD1, UACA, UBE2D2, UBE2K, UBE2Q2, UBE3C, UEVLD, UNK, USP34, USP36, USP53,
VCAN, VDAC2, VIM, VPS35, VPS35L, VRK1, WAC, WDR20, WDR72, WWC1, WWC2, WWP1, WWTR1, XRN2, YAP1, YIPF4, YME1L1, ZCCHC7, ZDHHC17, ZNF518A, ZNF638, ZNF652, ZSWIM5, ZSWIM7, ZZEF1

Gene list: A549 PD173074 10NM 24H
